Chlortetracycline-1500 mg/kg in CMC-Rat-Liver-3d
Rattus norvegicus, Enrichr library DrugMatrix

Set type: genes differentially expressed in rat or human cells and tissues after a compound
Resource: https://ntp.niehs.nih.gov/drugmatrix/

Up-regulated or higher (301):
Kgd4, Bkgd, Ephx1, Gclm, Yrdc, Rpl10a, Fah, Rps3a, Rps19, Pdcd6, Prdx1, Itih3, Tfg, Stt3b, Hprt1, Banf1, Bag3, LOC302085, Src, Irf2bpl, Tmem97, Col18a1, Zfp36l1, C1qbp, Usp14,
Tmem14c, Cyp3a23-3a1, Ndufb11, Bola1, Rpl32, Timm10b, Sod1, Timm13, Pgrmc1, Rpl23, Hmgcr, Dapk1, Atf3, Araf, Selenof, Bcap31, Mvd, Fh, Ppcs, Ugdh, Auh, Pold4, Ap2m1, Prelid1, Os9,
Uso1, Vdac3, Ybx3, Rpsa, Chpt1, Cyp2c6, Cyp7a1, G0s2, Wsb2, Grpel1, Rab5if, Pbld1, Abcb6, Serpina3n, Slc27a2, Tfrc, Gchfr, Serpina10, Tat, Rdh16, Hadhb, Eif2s1, Sec23b, Chordc1, Atp5f1c,
Smad5, Decr1, Sec11c, Lgals8, Vmp1, Dpyd, Cidea, Mtss1, Rps10, Tmt1a, RGD1561181, Nudt7, Tgoln2, Psma1, Psma2, Acta2, Gstt3, Psma4, Atp5pb, Sult1a1, Commd5, Nipsnap1, Pah, Syvn1, Dph3,
Pecr, Rpl35a, Tmed10, Cisd1, Kdelr2, Fam111a, Rpl39, Cyp3a9, Rps8, Manf, Canx, Acaa2, Uox, Cmpk1, Rcl1, Acox1, Clpx, Apoa1, Sar1b, Vnn1, Slc37a4, Cmc1, Rbp1, Hikeshi, Sec31a,
A2m, Apoo, Srsf11, Pabir1, Gsr, Faap24, Ppp4r3a, Rack1, Nme2, Fos, Akr7a3, Idi1, Pdia3, Chchd3, Mcrip2, Atp5po, Slc25a3, Cyp2e1, Mat1a, Timm8a1, Ran, Ifrd1, Rps15, Hspa8, Clk4,
Sephs2, Dhdds, Dusp11, Mrps5, Rpl10, Retsat, Igfbp2, Pfdn1, Kmt2b, Slc25a25, Glyatl2, Hspe1, Tprg1l, As3mt, Atp5mc3, Ndufb5, Npm1, Ace, Uqcrh, Rps6, Atp5mc1, Nqo1, Tubb4b, Hp, Rps7-ps20,
Slc3a2, Rps20, Herpud1, Osbpl9, Babam2, Eif4a1, Ehhadh, Zfp36, Cycs, Pdia4, Ndufa5, Fmo5, Tsku, Cdc42, Timm10, Tmed2, Micos10, Nploc4, Psma5, Tacr1, Psma6, Nnt, F5, Spcs3, Tpsb2,
Nrbp2, Cept1, Rpl29, Gnpnat1, Snrnp25, Mif, Acaa1b, Psmd9, Ndufb8, Creg1, Afg3l2, Fth1, Bola3, Aldh6a1, Dnajc3, Retreg1, Cmbl, Obp1f, Rpl12, Cox14, Akap4, Dcn, Stbd1, Cox7b, Ubl3,
Creld2, Serp1, Papss1, Tnf, Gclc, Mag, Apoa2, Fmo1, Mdh2, Tmed9, Psmd12, Rnf139, Rps11, Gabarap, Ugt2b15, C17h6orf62-ps1, Ahcy, Hspa5, Bmal1, Arf4, Sdhd, Brk1, Irak1, Gstp1, Psmd11,
Psmb7, Sdf2l1, Cltc, Cyb5a, Gadd45a, Gsta2, Nomo1, Atp5mf, Psmd6, Rps5, Haao, Nlgn2, Perp, Hspa13, Psmc5, Reep6, Orm1, Sars1, Sc5d, Rpl6, Tram1, Fmc1, Gfer, Hrg, Cyp8b1,
Hspb8, Rpl13a, Timcc, Pck1, Nupr1, Timm23, LOC679725, Pnpla2, Srm, Psmd5, Aig1, Isyna1, Rps17, Psmb3, Id2, Gstm1, Gsta3, Apoe, Hmga2, UGT1A6, Kcna2, Cpt1a, Fkbp11, Sult1e1, Msmo1, Bet1

Down-regulated or lower (299):
Abat, Abca8a, Abcb11, Abcc6, Abhd2, Acadl, Acadm, Acly, Acp2, Acsl4, Adh1c, Adhfe1, Adi1, Adipor2, Adora3, Agxt2, Aif1, Akr1a1, Akr1c14, Akr1d1, Alas2, Alb, Alcam, Aldh3a2, Anapc11,
Ang, Anpep, Aox1, Apcs, Apoa5, Apoc1, Aspg, Atp5f1a, Avpr1a, Azgp1, Baat, Bcas2, Bckdhb, Bri3, Bsg, C13h1orf115, C1h19orf12, C1qa, C1qb, C1qc, C1s, C2, C3, C4bpa, C9,
Ca3, Calm2, Carhsp1, Cavin3, Ccdc80, Ccl6, Cd302, Cd74, Cdo1, Cela1, Cfi, Cideb, Clec4f, Cmtr1, Cnp, Col4a1, Comt, Cops9, Cox5a, Cp, Cpb2, Cpn1, Cpq, Csrp1, Ctsh,
Cxcl12, Cyp1a2, Cyp2c11, Cyp2c22, Cyp2f4, Cyp3a18, Cyp4f6, Cyp51, Dars1, Ddc, Depp1, Dgat2, Dmgdh, Dnajc9, Dnase1l3, Dnpep, Dpys, Dus1l, Dync1i2, Ebp, Echdc2, Eci3, Egfr, Eif5, Enpep,
Fabp1, Fabp7, Fads1, Fads2, Fahd2a, Fasn, Fcna, Fetub, Fgb, Ftcd, Furin, Fyttd1, Gadd45gip1, Gamt, Gbe1, Gc, Gcgr, Gckr, Gls2, Glul, Gnb1, Gne, Gnmt, Grhpr, Gusb,
H1f0, Hacl1, Hadh, Hao2, Hnrnpk, Hsd17b2, Hsd17b6, HSD3B, Htra1, Iah1, Ifngr1, Igfbp3, Il33, Insig2, Ip6k1, Irf7, Isca2, Itih4, Itm2c, Khk, Pnp, Klkb1, Kmo, Lamp2, Lcat,
Ldha, Ldhal1, Ldhd, Lgals3bp, Lias, Lipc, Lman1, LOC100910973, LOC120101643, Lrp1, Lrpap1, Lypla1, Macrod1, Macroh2a1, Map2k5, Mgat4b, Mgmt, Mgst1, Mogs, Mpc1, Mpnd, Mpp1, Mrpl15, Mrpl16, Mrps16,
Msrb1, Mtarc1, Mtarc2, Myh9, Napa, Naxd, Ndufs7, Nfe2l2, Ninj1, Nit1, Nit2, Npc2, Nr0b2, Nr1h3, Nrep, Nsdhl, Nt5e, Oaf, Oas1k, Osgin1, Ostf1, Otc, Park7, Pccb, Pdia5,
Pdlim1, Pemt, Pex39, Pgk1, Pigr, Pitpnb, Pklr, Plaat3, Plbd1, Plbd2, Plcg1, Plg, Pmpca, Pmvk, Pc, Pole4, Pon1, Pon2, Popdc2, Ppa1, Ppdpf, Ppp1r3c, Prodh1, Prodh2, Prph,
Psmb10, Psmb9, Psme1, Psme2, Ptgr1, Puf60, Pxmp2, Raly, Rarres2, Rbbp7, Rdh11, Rdh7, Reln, RGD1309362, RGD1565889, Rida, Rnase4, Rnaset2, Rnls, RT1-Da, Samm50, Scp2, Sdhb, Selenop, Selenow,
Serpina3c, Serpina3m, Serpind1, Serping1, Shmt2, Slc22a18, Slc22a7, Slc25a30, Slc34a2, Slc38a4, Slc66a2, Slco2b1, Smpd1, Snw1, Sparc, Spp2, Sqor, Srd5a1, Stac3, Stard10, Stmn1, SULT1C1, Sult2a1, Tagln2, Tars1,
Tmem135, Tmem176a, Tmem205, Tmem50a, Tnfrsf9, Trap1, Trim5, Tsc22d1, Tspan12, Tst, Ttc13, Ttn, Txn1, Tyrobp, Ube2l6, Upb1, Urah, Urod, Usp18, Vkorc1, Vps25, Vtn, Wbp1l, Yipf1
